Set: LJP009 PC3 24H-GSK-2334470-0.37
Species: Homo sapiens
Database: Enrichr library LINCS L1000 Chem Pert
Set type: genes differentially expressed after treatment with a drug or compound
Resource: https://clue.io/

Up-regulated or higher (52):
- LXN (latexin)
- SMPDL3A (sphingomyelin phosphodiesterase acid like 3A)
- THBS1 (thrombospondin 1)
- DDX3Y (DEAD-box helicase 3 Y-linked)
- PTX3 (pentraxin 3)
- NPC2 (NPC intracellular cholesterol transporter 2)
- RASA4 (RAS p21 protein activator 4)
- DNAJB6 (DnaJ heat shock protein family (Hsp40) member B6)
- TNC (tenascin C)
- CNN3 (calponin 3)
- KCNMA1 (potassium calcium-activated channel subfamily M alpha 1)
- PTN (pleiotrophin)
- EIF1AY (eukaryotic translation initiation factor 1A Y-linked)
- LACTB2 (lactamase beta 2)
- TSPYL5 (TSPY like 5)
- JAG1 (jagged canonical Notch ligand 1)
- EMX2 (empty spiracles homeobox 2)
- RBKS (ribokinase)
- CDH6 (cadherin 6)
- MYLK (myosin light chain kinase)
- LY75 (lymphocyte antigen 75)
- FABP7 (fatty acid binding protein 7)
- SORL1 (sortilin related receptor 1)
- ITM2A (integral membrane protein 2A)
- ALDH6A1 (aldehyde dehydrogenase 6 family member A1)
- AGR2 (anterior gradient 2, protein disulphide isomerase family member)
- CXCL12 (C-X-C motif chemokine ligand 12)
- PRKCH (protein kinase C eta)
- CCND2 (cyclin D2)
- FGF13 (fibroblast growth factor 13)
- EFNB2 (ephrin B2)
- PDLIM5 (PDZ and LIM domain 5)
- PBLD (phenazine biosynthesis like protein domain containing)
- EDNRB (endothelin receptor type B)
- CCN1 (cellular communication network factor 1)
- MID1 (midline 1)
- KDM5D (lysine demethylase 5D)
- THY1 (Thy-1 cell surface antigen)
- TBX3 (T-box transcription factor 3)
- APOLD1 (apolipoprotein L domain containing 1)
- ADGRF5 (adhesion G protein-coupled receptor F5)
- ADGRL4 (adhesion G protein-coupled receptor L4)
- PHYH (phytanoyl-CoA 2-hydroxylase)
- PDE4B (phosphodiesterase 4B)
- NEBL (nebulette)
- ERG (ETS transcription factor ERG)
- RPS4Y1 (ribosomal protein S4 Y-linked 1)
- CYFIP2 (cytoplasmic FMR1 interacting protein 2)
- DMAC2L (distal membrane arm assembly component 2 like)
- SORBS1 (sorbin and SH3 domain containing 1)
- S100P (S100 calcium binding protein P)
- AGTR1 (angiotensin II receptor type 1)

Down-regulated or lower (27):
- S100A8 (S100 calcium binding protein A8)
- IFI30 (IFI30 lysosomal thiol reductase)
- CSTA (cystatin A)
- SEL1L3 (SEL1L family member 3)
- DSP (desmoplakin)
- ECM1 (extracellular matrix protein 1)
- CFH (complement factor H)
- SLPI (secretory leukocyte peptidase inhibitor)
- HSPA6 (heat shock protein family A (Hsp70) member 6)
- SLC16A3 (solute carrier family 16 member 3)
- TUSC3 (tumor suppressor candidate 3)
- GLA (galactosidase alpha)
- XIST (X inactive specific transcript)
- MMP2 (matrix metallopeptidase 2)
- WNT5A (Wnt family member 5A)
- VDAC1 (voltage dependent anion channel 1)
- RHOB (ras homolog family member B)
- IFI16 (interferon gamma inducible protein 16)
- AKR1B10 (aldo-keto reductase family 1 member B10)
- SCGB2A2 (secretoglobin family 2A member 2)
- MMP7 (matrix metallopeptidase 7)
- SPRR1B (small proline rich protein 1B)
- ZNF395 (zinc finger protein 395)
- EIF3J (eukaryotic translation initiation factor 3 subunit J)
- TYROBP (transmembrane immune signaling adaptor TYROBP)
- BUB1B (BUB1 mitotic checkpoint serine/threonine kinase B)
- GOLGA8A (golgin A8 family member A)
